Adipocyte Derived Days Injury GSE126514 2
Mus musculus, Enrichr library RNAseq Automatic GEO Signatures Mouse

Study: GSE126514
Set type: genes differentially expressed between conditions of a GEO RNA-seq study

Up-regulated or higher (250):
Rbbp6, Bche, BC100530, Ppp4r2, Acp3, Bnc2, Stfa1, Ubr5, Dusp9, Zbtb20, Hnrnpul2, Ftl1-ps1, Sprr2a1, Sack1g, Prrc2c, Dsc3, Vcan, Slc6a8, Sun2, Trak1, Dync1h1, Usp34, Rnase10, Arl4c, Mup16,
Birc6, Antxr1, Myo10, Map4k4, mt-Cytb, Tab2, Nfia, Zfp451, Bmpr2, Krt5, Hnrnpul1, Mcpt4, Anpep, Crebbp, Inhba, Pkp1, Adgre5, Lilrb4b, Myh9, Fbxw20, Frem1, Hipk1, Gbp2b, Aak1, Ston1,
Utrn, GM20721, Arhgef12, Gucy1a1, Hspg2, Cdh11, Rnf150, Aff4, Cspg4, Heyl, Cd244a, Papolb, Aoah, Serpina1b, Stap2, Lars2, Nsd1, Capns1, Pan3, Slc24a1, Zbed6, Ralgapb, Insyn2b, Gm8210, Mup17,
Prrc2b, Card11, Mycbp2, Fat1, Lama3, Mapk10, H2bc13, Cxadr, Gm7809, Slc6a14, Lrp6, Gvin3, Mki67, Krt6a, Ptprn, Mup7, Slit2, Srrm2, Atl3, Nfkb1, Ankrd17, Acta2, Uhmk1, Tmem54, Dsg3,
Col15a1, Abhd2, Tmem72, Picalm, Fxyd4, Gm15789, Med13, Hivep1, Macf1, Perp, Ncoa4-ps, Kctd12, Pcna-ps2, Fosb, Mtrnr2l7, Rab7, Igf2r, Plcb2, Sh3pxd2b, Cacng7, Plekhg2, Dennd4a, Comt, Rpl41, Krt14,
Gprc5c, Ica1l, Ahnak, Stk24, Nrp2, Klrg2, Mylk, Has3, Mrc1, Lypd6, Heph, Prrc2a, Gm15459, Sprr2a2, Trim25, Col11a1, Thy1, Pabpc1, Ddx17, Anp32a, Cd200r4, Peak1, Ehd2, Chst3, Setd5,
Nfat5, Gm17546, Lag3, Ago2, Mup20, Itgam, Masp1, Sod1, Nup98, Tlr9, Pcdhga1, Ptms, Tnc, Syt13, H1f3, Lpp, Kdm6b, Atxn1, Satb1, Il1rn, Cd180, Hmcn1, Cbl, Pign, Tead1,
Adam19, Bgn, Fem1c, Ckmt1, Gcnt4, Adam12, Tenm4, Spag9, Crabp1, Gm13841, Fgd6, Mall, Pafah1b1, Atf7ip2, Moxd1, Igf1r, Ddx6, Hectd1, Adamts12, Jmjd1c, Huwe1, Smg1, Wnk1, Ddit4, Kif26b,
Tacstd2, Art2a, Fat2, Dsg1a, Igsf10, Tpm1, Akap13, Col6a3, Rel, Gsdmc, H2bc7, Flnb, Krt1, Rpl31, Ankrd6, Cdk6, Ftl2-ps, Tnmd, B3galt2, Fosl2, Sh3pxd2a, Col12a1, Grem1, Rc3h1, RP23-179K7.3,
Myo5a, Sptbn1, Fus, Fmod, Irf2bp2, Rpl10a, Cbln1, Rnf213, Clec1a, Prr15l, Lypd3, Trp63, Fgfr2, Unc5c, RP23-145I16.3, Slc9a7, Dsp, Tnrc6b, Rtn4, Gm8276, Pcdhgb1, Map3k20, mt-Co1, Ptgfrn, Krt16

Down-regulated or lower (250):
Ackr3, Adamts15, Adgrd1, Agxt, Akt1, Aldoa, Alkbh2, Alyref, Angptl4, Anxa1, Anxa2, Anxa5, Ap2m1-ps, Apod, Arf4, Arf5, Arl1, Arsi, Atp5pb, Bcat1, Bnip3, C1ra, C1s1, C2, C3,
C4b, CAAA01147332.1, Calb1, Carhsp1, Ccdc80, Ccl7, Ccl8, Ccn1, Ccn5, Cd248, Cd302, Cd34, Cd63, Cda, Cdk5rap3, Cebpb, Cebpd, Cfb, Clec3b, Clptm1l, Cnih1, Cnn3, Col16a1, Col1a2, Col3a1,
Col5a2, Cope, Coxfa4l2, Cpxm1, Cpz, Creb3, Creb3l3, Crip1, Cthrc1, Ctps1, Cxcl1, Cxcl5, Dcn, Ddost, Dock10, Dpep1, Dpp4, Ecm1, Efemp1, Efemp2, Egr1, Egr4, Lbp, Eif4h, Emilin1,
Endog, Eno1, Erp44, Fam151b, Fbln2, Fbxl15, Fkbp10, Fkbp7, Fkbp9, Fos, Fst, Ftl1, Gadd45g, Galnt16, Gcat, Gja1, Gm10039, Gm10123, Gm12896, Gm12918, Gm13461, GM20503, Gm20547, Gm7332, GM9747,
Gpc3, Gpr180, Gps1, Gpx4, Gramd2a, Gsn, Gstp1, H13, H3f3b, Haghl, Has1, Hdgf, Hmgb1, Hmgn2, Hspa1b, Hspa5, Htra1, Ier2, Ier3, Ifi205, Ifi211, Igfbp4, Igfbp6, Il11ra1, Il1r2,
Il33, Il6, Irf1, Itm2a, Itm2b, Itm2c, Jun, Junb, Jund, Kdelr3, Lamb2, Laptm4a, Ldha, Lgals1, Lgals9, Ly6a, Ly6c1, Fez1, Maged2, Mcfd2, Mcrip2, Metrnl, Mgst1, Mmp2, Mmp3,
Mgat2, Morf4l2, Mrm2, Ms4a4d, Mt1, Mtch1, Nfkbia, Nos3, Nr2c2ap, Nucb1, Nudcd2, Nxnl2, Oaf, Ogn, P4ha1, P4ha2, P4hb, Pcolce, Pdia6, Pfkl, Pgam1, Pgrmc1, Phkg1, Pi16, Pkm,
Plac8, Plac9, Plat, Pnrc1, Ppa1, Ppib, Ppp2r2b, Prdx1, Prdx4, Prg4, Prss23, Ptgis, Ptx3, Rab18, Rabac1, Rarres2, Rcn3, Rhoc, Rnase4, Rnd1, Rnh1, Rpl10-ps1, Rpn1, Rps13-ps2, Rpsa-ps10,
Rpusd1, Rtn4rl2, S100a10, Saa3, Scara3, Scara5, Sec61a1, Sec61b, Selenof, Sema6b, Serf2, Sergef, Serpinb1a, Serpinb2, Serping1, Sfrp2, Sh3gl1, Sh3gl3, Slc16a3, Slc38a10, Slc39a7, Socs3, Sod3, Spcs2, Srm,
Steap4, Stox2, Surf4, Tceal9, Timp1, Tle5, Tmed2, Tmed3, Tmem59, Tmsb4x, Tnfaip2, Tnfaip6, Tnfsf9, Tor1aip1, Tpi1, Trp53i13, Tspan3, Tspan4, Tuba1a, Txndc5, Uap1, Ubb, Ubc, Ugdh, Yif1a
